Organism: Homo sapiens
Source: Enrichr library RNAseq Automatic GEO Signatures Human
Set type: genes differentially expressed between conditions of a GEO RNA-seq study

Up-regulated or higher (250):
MSMO1, TNFRSF12A, ARHGEF10L, PCYT2, KRTAP5-2, DDB2, CTH, GADD45B, IRF1, RELB, GDF15, RP11-468E2.2, OASL, SLC4A5, PDIA3, LDLR, COG3, CRELD2, TMEM39A, P2RX7, KCTD7, PKD1P6, SDHAP1, MANF, DDIT4,
DBP, MAP3K8, GUSBP9, MVK, JDP2, PIWIL2, TM7SF2, SARS1, WIPI1, CEBPG, ARMCX1, JUND, CEBPB, INSC, CANX, CELF2, PTPRH, DNHD1, FNDC5, DDIT3, HSD17B7, SH2D3C, TFEB, PPM1M, HSD17B13,
KLF15, TMED7-TICAM2, CDK2AP2, SDF2L1, DTNA, SAMD4A, FBXO32, SESN2, ACAD11, ZFP36L2, YPEL4, TMEM50B, RBM33, LPXN, ATF3, ROCK1P1, HSP90B1, CYP51A1, NFKBIA, HMGCR, SGK2, ADM2, EIF1, TEX14, TRIM47,
ZNF844, PER1, HYOU1, CRCP, CARS1, ATF4, NR4A1, PATJ, SMG1P2, FOXO6, RAB12, NFIL3, AC068533.7, YARS1, VCAM1, SLC12A4, STMN4, TBL2, DHRS3, BHLHE40, SMG1P1, H1-0, OVGP1, XBP1, PPIB,
DSCAML1, TBC1D3L, SMG1P5, TIMM44, SYNGR3, SREBF2, INPP5D, DNAJB11, CHAC1, PDIA6, PHLDA3, SLC3A2, JSRP1, NFKB2, CCT6A3P, SQLE, MSTO2P, PLK3, TNFAIP3, UIMC1, TFAP2E, ELFN1, SLC33A1, BCL3, CDON,
RANP4, IDI1, ASNSP1, HMGCS1, BRD2, CREB3L2, CLCN6, SPATA2L, SQSTM1, DHCR7, IGSF1, GADD45G, RASSF1, DNAJC3, ALG5, ICAM1, TYW1B, CCDC9, IRF2BPL, ARC, RP4-734P14.4, SMG1P4, CDKN1A, HERPUD1, JUNB,
CEP95, SAMD11, PMS2CL, UPB1, CCT6A2P, JUN, FLCN, ZNF205, BCL2, TMEM41B, SCD, UAP1L1, TMEM87B, PMS2P3, THUMPD2, PDIA4, AUH, ARHGAP23, PLPP3, PHLDA1, LONRF1, SYPL1, NUAK2, CCDC174, MCEE,
FADS2, TFAMP1, CALR, CDC42EP1, IER5, CDKN2AIP, GKAP1, HSD17B7P2, STC2, NBEAP3, STARD4, HSPA5, CCL5, ZNF550, KLF9, RRAD, NR1D1, TINCR, POLM, ZFAND2A, NPIPP1, MVD, PCK2, ERO1B, N4BP2L1,
NOTCH1, HLF, CRELD1, ABCG1, FDFT1, KLF4, AARS1, CXCL10, SLC22A31, SREBF1, AKAP17A, IQCN, OPTN, SMG1P3, ACAT2, TXNDC11, MTHFD2, KCNG1, IFRD1, TRIB3, CHKA, BBC3, MAFF, ZFP36, DACT1,
MCAM, PPP1R15A, DVL2, ADAMTSL2, OTUD1, ZSWIM9, UNC5CL, FOS, BTG2, GRPEL2, ITPR1, FUT5, LSS, MTHFD1L, KLF6, CH17-64J14.4, ARHGAP26, ASNS, STAC, INSIG1, DMGDH, AEN, PRKRIP1, GPT2, CTD-2278I10.6

Down-regulated or lower (250):
EXTL3, FXYD6, HMGB2, FOXM1, ISLR2, IDH2, H2AX, COL6A6, RNASEH2A, HSPA2, ARHGDIA, TCF19, TMSB4X, MCM5, MCM6, ANAPC15, CD24, MARCKSL1, PRDX1, CLSPN, XXYLT1, TUBB4B, PEG10, MARCKS, MCM10,
STMN1, SCARA3, HSPA1A, CALM2, MYH10, ST8SIA2, ARPC5, CBX1, BASP1, NRGN, TUBB, TMSB10, CCNE1, SMC1A, E2F3, C14orf132, FSTL1, ACTG1, HSBP1, EID1, GAREM2, PRSS23, ACTL6A, RBM12, DDX5,
SH3PXD2B, ELOVL2, ICMT, CENPN, CDC25A, GPR161, TXNRD1, LGALS3BP, KPNA2, FBN1, SDC1, PRMT6, TUBA1B, EDNRA, LUM, NUCKS1, RDH10, MTR, ADRA2A, SEZ6, MAP1A, PGAM1, SPC25, SAPCD2, UHRF1,
SNAI1, NFYA, FKBP5, TYMS, CDCA5, UQCR11, ADAM19, HNRNPAB, DHFR, ANP32A, EIF4EBP2, SMARCA4, HMGN2, DGCR5, RRM2, TUBA1A, CDK5, PFN2, YWHAQ, SNN, HNRNPM, MCM3, CDH11, FGFR2, TIMELESS,
IGFBP5, GGH, HNRNPA0, ACTA2, ZNF217, TMPO, NASP, PSMD1, ATP5MF, NCAN, EGLN3, LMO3, ADAM12, STS, CDCA4, B4GALT5, MAFB, LMNB1, DYNC2I2, ZNF367, GPRIN1, MGAT5, MFGE8, MYBL2, LRRC4,
GMNN, ACTG2, XRCC5, E2F2, CFL1, ISLR, SGK1, PCDHGC3, ZBED10P, LMOD1, OLFML3, TPI1, CDKN2C, GINS2, LZTS1, BANF1, SZRD1, CPA4, HMGB1, POLR2L, PRKDC, CHAF1A, GREM1, RAN, CEP41,
NDUFA11, HAUS8, NFE2L3, COA3, CTPS1, TK1, SLC35B4, FCMR, CDK2AP1, SNRPD1, HMGB3, CDK2, PCLAF, DTL, TGFB2, SPC24, BCL9, CHAF1B, FEN1, PCDHGC4, ACTB, NFE2L1, HYAL2, EIF5A, NETO2,
GSTP1, SATB1, IGFBP2, PPIA, PSMB3, ANGPTL4, DHX9, PLXNA4, CD248, NCS1, CADM4, GINS3, MLLT11, H2AZ2, CHST15, ASF1B, DPYSL3, PAX5, ARSB, C1GALT1C1, PKIA, LAMP5, MCM4, POLA2, NID1,
UBE2N, TMEM35A, PARP1, DARS2, PRR16, PCNA, TEAD2, ZNF462, GNG11, TMSB15A, MYORG, OLFM1, BIRC5, H3-3A, HIPK2, ZFHX3, FZD1, IGFBP3, DDX6, WEE1, LSM4, DIAPH1, CDC6, GTF3C6, MEGF9,
PIK3R3, SDC2, ARHGAP31, ZBED1, DYNLL2, MYH9, RANBP1, GREM2, SLC16A1, PET100, MCM2, ARLN, HMGB1P5, PKM, KIAA1549L, CENPO, DNAJA1, MMP2, MAD2L1, GAREM1, EXO1, LRRC8A, BEND3, PTX3, E2F1

Gene set: Asian Zika Isolate Significantly GSE149775 2
Study: GSE149775
